# RAB7A

Organism: Homo sapiens
Source: CM4AI KOLF21J CRISPRi Gene Perturbation Atlas, Harmonizome

Up-regulated genes (335):
ATP10B, GP1BA, LRMDA, ENPP3, CLRN1, OXER1, NACA2, RABGAP1, IGFBP6, RTP1, SMIM3, SHOX2, ZNF776, IL17D, LMF1, AANAT, RANBP3L, GPR61, KY, LCT, HAS1, ZBTB42, CD14, ADGRG2, KLF4,
ENDOG, RHEX, KLF1, SP100, TOMM20L, TGFBR3L, MYOC, TNFSF9, HCK, PCDHB8, GOLGA8H, POU5F1, NELL1, ALX4, GPR150, HEATR5A, FAM177B, TNN, MMD2, LTB4R2, SPINK14, GIMAP4, A1CF, CADPS2, TTC22,
MYBPHL, LINC02798, MICU3, IKZF3, ID1, B3GNT3, SERTM2, ARAF, PDE6C, DNAI7, PYM1, TPH1, C8G, IER5L, DDX55, RP1L1, ACTG2, STAB1, SERINC3, APOBEC3B, NANOGNB, C7orf57, LENG9, MAGEC3, HSPA9,
ALG10, SOX14, TTL, ZSCAN16, CC2D2B, LOC122539214, ASIP, ACP2, CYP46A1, SHROOM1, CALHM6, SOX5, SCAMP3, DQX1, CYP2C18, DCTD, ESYT2, ZNF766, ALPK2, GJA3, ACSL5, EFCAB12, GLRA3, DMP1, SFN,
TNC, AGT, GTF2A1L, DUSP13B, KCNV1, GSTT2, ALDH2, LMNTD2, RD3, FLYWCH1, ITGBL1, UBE2H, FSCN3, TLR2, KLHL10, TBX10, PDHB, TSLP, AKR1D1, NOD2, USP47, HOGA1, EGLN1, KCNE2, ERFE,
KRTAP13-4, STAT5B, ADAM33, SLC9A3, FCER1G, FABP12, NTSR1, GREM1, CXorf58, MR1, RYR2, GPR151, CIMAP1D, PWWP3A, SERPINC1, SLX1B, PDP2, BCO1, CLEC5A, FOXO3B, LRRC51, ADGRF5, VCX3A, PPM1A, PLEKHD1,
FOXR1, CTXND2, CSAG3, DNAAF8, TRIM73, IPO4, MYZAP, KIF5C, CCDC196, HLF, EXTL1, TNFSF4, KCNJ8, OPRL1, TRPA1, PCDHA7, PIK3IP1, NUTM1, POPDC3, OCM, ACSBG2, NPIPB12, KAT6A, CER1, RNF112,
RHBDL1, USP6NL, FYB2, SELENOP, NECAB1, FDXR, EDN1, MYCT1, GCSAM, PRP4K, LEKR1, HK3, CMKLR1, THAP7, YY2, GATAD2A, TPTE2, BMP2, BMX, TRERF1, USP26, PIK3C2G, PFKFB1, HSPA12B, MAMDC4,
RBM24, OAS2, CYSLTR1, ONECUT3, CDHR4, EDAR, HAT1, CLEC19A, UBIAD1, ACKR5, NRIP2, PHF20L1, EGFLAM, MREG, C11orf86, GPATCH11, QRFP, TEX11, SEPTIN12, BOLL, CD27, APOC2, RIMS2, NCKAP1L, PIP5K1B,
PHF2, RAD21L1, RAMP1, CPO, TAPBPL, HDGFL3, CD300A, RASGEF1A, COX7B2, ETV2, CDKN2B, REN, PNMA8C, GPR87, XBP1, GNGT2, TMEM121B, ZNF492, SLC22A8, HES4, OR2AG2, TLR1, ZNF467, AURKA, TSGA10IP,
CHRM4, BICD1, YPEL4, TDRD12, FAM186B, GSDMA, NIM1K, SAXO4, SMIM38, ACER1, ASIC3, TOP6BL, CALHM2, CCR9, SIM2, ACTA1, SP140L, ALDH8A1, PKD2L1, CFC1, GPR68, CNOT2, SPDYE2B, ADGRG3, PRRC2B,
SYNPO2L, GPRC5A, ADNP, SLC22A6, AHDC1, TCTN1, LSG1, HCLS1, DYRK1A, ASB14, GSG1, SCARA5, KCNJ11, SAMD14, KISS1, PAQR4, ARMC12, FOXS1, CHRDL2, TNFRSF21, POTEI, PCDH11X, ANXA1, ANGPTL7, KCNK7,
H2AP, GALNT5, SIRT5, KCNMB1, MYH13, RGSL1, CLASP1, HERPUD1, FNDC1, ANKRD10, TARM1, IFNAR1, CPZ, SLC22A9, SCGN, ASCL5, OR9Q1, GAB2, KLHL35, SAXO5, NCAPH, MBLAC1, SLC35G2, SYNJ2, CEP104,
USP36, HGSNAT, TSPAN13, LTF, PCDHGB1, TAC1, GPR78, GDF5, GNG8, PCDHA13
